# Estradiol

Organism: Homo sapiens
Source: Enrichr library LINCS L1000 Chem Pert Consensus Sigs
Set type: genes differentially expressed after treatment with a drug or compound
Resource: https://maayanlab.cloud/sigcom-lincs/#/Download

Up-regulated or higher (245):
ADGRG2, AGT, AK1, ALG6, ANK2, ANPEP, ARC, AREG, ARPC5L, ASNS, ASS1, ATG101, AURKA, AURKB, BIRC5, BYSL, C2CD5, CALB1, CALM3, CASP3, CBS, CCNA2, CCNB1, CCNB2, CCNF,
CD320, CD58, CDC20, CDC25A, CDC7, CDCA3, CDCA4, CDCA8, CDH11, CDKN3, CEMIP, CEMIP2, CENPE, CENPT, CENPU, CHAC1, CHI3L1, CHORDC1, CKS2, CLEC11A, CLINT1, CLTB, CMC2, COPS3, CRABP1,
CRY1, CTPS1, CXCL11, CXCL13, CXCL14, CXCL9, DBF4, DDAH1, DDX21, DDX39A, DHX15, DLGAP5, DLK1, DNAJA1, DNAJC12, DNM1L, ECT2, EGR2, EGR3, EIF1AX, EIF4E, EN1, ESR1, FABP7, FAR2,
FASTKD3, FBLN5, FEN1, FERMT2, FKBP14, FOXM1, FST, G3BP1, GAL, GALNT3, GAP43, GAS1, GCH1, GINS1, GINS2, GLRX2, GLS, GMFB, GMNN, GTSE1, HAT1, HBD, HMGB2, HMGCR, HMMR,
HNRNPAB, HNRNPM, HOMER2, HOXC6, HSPA13, HSPA8, IDI1, IL1RAP, IL6ST, ITGAE, ITM2A, JMJD6, JPT1, KHDRBS3, KIF20A, KIF4A, KLF10, KPNA2, KPNA6, KRAS, LCMT2, LDHA, LEPROTL1, LRRC15, LUM,
MAT2A, MCM6, MCUB, MED21, MFAP3L, MICAL2, MMP3, MTERF3, MTRR, MYBL1, NAT1, NAV3, NCAPG, NELL2, NES, NLGN4X, NME1, NNMT, NOP16, NPY1R, NUP50, NUP85, NVL, NXT1, ODC1,
OLFML3, OSBPL8, P3H2, PAK1IP1, PCNA, PCSK1, PDGFRA, PEG3, PGM3, PHLDA2, PHTF2, PIMREG, PKP2, PLAUR, PLCXD1, PLK1, PLS3, PMM2, PNP, POLE2, PPBP, PRC1, PRP4K, PTP4A2, PTTG1,
PTX3, PXDN, RBM15, RBP1, RESF1, RFTN1, RGS4, RPIA, RPP40, RRP15, RRS1, RUFY3, RUNX1, SACM1L, SACS, SAMSN1, SCG5, SCGB2A2, SCML1, SCO2, SFPQ, SKP2, SLC20A1, SLC30A1, SLC38A2,
SLC39A14, SMC5, SMCO4, SORL1, SPC25, SPCS3, SPINK2, SSR1, STK10, STK17A, SUB1, TACC3, TAF5, TAGLN, TASOR2, TEAD4, TENT4A, TEX30, TFRC, THBS1, THY1, TIAM1, TIPARP, TIPIN, TMED5,
TMEM33, TRA2B, TRIP13, TSEN2, TSPAN13, TUBB2B, TUBB3, TUBB4B, TXNDC9, UAP1, UBR7, USP1, VCAM1, VCL, VEGFA, VRK1, WT1, XBP1, ZNF329, ZNF573

Down-regulated or lower (247):
ABCA1, ABCC1, ABCC5, ADH1B, ADH7, AGR2, AHCYL1, AKR1B1, AKR1B10, AKR1C1, AKR1C2, AKR1C3, ALDH1A1, ALDH1A3, ALDH3A1, ANXA4, APOBEC3G, APOD, AQP1, ARL6IP5, ASAP1, ASPH, BBC3, BECN1, BLNK,
BTG1, CAVIN2, CCL18, CCNB1IP1, CCNG1, CCNG2, CD163, CD70, CD9, CDK18, CDK19, CDKN1A, CEACAM5, CEACAM6, CERS2, CES1, CFD, CLCA2, CLDN5, COCH, COL18A1, COL7A1, COMT, CPS1, CRYL1,
CSF1R, CSGALNACT1, CST3, CSTB, CTSH, CYB5B, CYBA, CYP1B1, CYP4F3, DEPTOR, DKK3, DMBT1, DRAM1, EFEMP1, EIF1AY, EIF2S3, EMX2, ENTPD1, EPHB2, EPHB4, EPS8, ERAP2, ERBB4, EYA2, F13A1,
FAM149A, FGF13, FGFR1, FGFR3, FHL1, FHL2, FHOD3, FLNA, FN1, FOXC1, FRY, FTH1, FUCA1, FXYD2, FXYD3, FZD6, G6PD, GAA, GCLC, GDE1, GDF15, GNAS, GPNMB, GPR143, GPRC5A,
GPX2, GRN, GSDME, GSN, GSTP1, HBB, HBP1, HDGFL3, HLA-DMB, HLA-DPA1, HLA-DRA, HLA-DRB1, HMOX1, HOOK2, HSPA1A, HSPB1, HSPG2, HTATIP2, IFITM1, IFT57, IGFBP5, IGSF3, IL33, JADE2, KCNJ15,
KCNJ2, KDM5D, KLHL24, KRT15, KRT5, KRT6A, KRT6B, KYNU, LAMA5, LAMC1, LDOC1, LGALS1, LGR5, LRBA, LTBR, MAL, MAOA, MBOAT7, MDM2, MET, MLLT11, MLPH, MME, MMP7, MTUS1,
MUC4, MXI1, MYB, MYH11, NEBL, NFATC3, NINJ1, NME4, NOP53, NOTCH3, NPC1, NPC2, NQO1, NRCAM, ORAI3, PARD3, PCP4, PDCD4, PERP, PFKM, PGD, PIR, PKP4, PLA1A, PLN,
PLPP1, PLXNB1, PNRC1, POLD4, POSTN, POU2AF1, PPL, PPP1R3C, PRMT1, PRSS8, PSAP, PSMB8, RAB25, RAB38, RAB9A, RASGRP1, RGS10, RNF167, RPS4Y1, RPS6KA5, S100A10, S100A14, S100A2, SAT1, SCD,
SCGB1A1, SDCBP, SEMA6A, SERINC5, SESN1, SFN, SFRP1, SFTPA2, SFTPC, SH3BGRL, SLC16A6, SLC2A10, SLC6A8, SORBS2, SPP1, SPRR2B, SPTBN1, SQSTM1, SRPX, ST6GALNAC2, STC1, STOM, TACSTD2, TFPI, TGFBI,
TGM2, TKT, TLR4, TMPRSS4, TNFSF10, TP53, TP63, TPD52L1, TPP1, TRIM16, TRIM22, TRIM29, TRIOBP, TRIP6, TSC22D1, TSPAN31, TXNIP, UCHL1, VWF, XPC, YBX3, ZKSCAN1
